Organism: Homo sapiens
Source: Enrichr library LINCS L1000 Chem Pert
Set type: genes differentially expressed after treatment with a drug or compound
Resource: https://clue.io/

Up-regulated or higher (99):
- FH (fumarate hydratase)
- UBQLN2 (ubiquilin 2)
- PRPF18 (pre-mRNA processing factor 18)
- CAPZA2 (capping actin protein of muscle Z-line subunit alpha 2)
- PROS1 (protein S)
- CRBN (cereblon)
- KCNK1 (potassium two pore domain channel subfamily K member 1)
- TMEM258 (transmembrane protein 258)
- ERLIN1 (ER lipid raft associated 1)
- ITGAE (integrin subunit alpha E)
- DTL (denticleless E3 ubiquitin protein ligase adapter)
- FOXC2 (forkhead box C2)
- ATP5F1C (ATP synthase F1 subunit gamma)
- ADRA1A (adrenoceptor alpha 1A)
- CDHR1 (cadherin related family member 1)
- GOLGB1 (golgin B1)
- ANKRA2 (ankyrin repeat family A member 2)
- ARHGAP25 (Rho GTPase activating protein 25)
- HADH (hydroxyacyl-CoA dehydrogenase)
- DLEC1 (DLEC1 cilia and flagella associated protein)
- AMT (aminomethyltransferase)
- NRL (neural retina leucine zipper)
- LOXL1 (lysyl oxidase like 1)
- APOE (apolipoprotein E)
- HEBP1 (heme binding protein 1)
- CASKIN2 (CASK interacting protein 2)
- ANKRD12 (ankyrin repeat domain 12)
- SYNGR3 (synaptogyrin 3)
- CAV3 (caveolin 3)
- CDC42EP4 (CDC42 effector protein 4)
- PPP2R5D (protein phosphatase 2 regulatory subunit B'delta)
- SYNRG (synergin gamma)
- DNAL4 (dynein axonemal light chain 4)
- CCDC22 (CCC complex scaffolding subunit CCDC22)
- CAV2 (caveolin 2)
- BNC2 (basonuclin zinc finger protein 2)
- CEP76 (centrosomal protein 76)
- CCR3 (C-C motif chemokine receptor 3)
- KRT5 (keratin 5)
- HCG4B (HLA complex group 4B)
- GSTM1 (glutathione S-transferase mu 1)
- IGF2BP2 (insulin like growth factor 2 mRNA binding protein 2)
- SNCA (synuclein alpha)
- ERGIC3 (ERGIC and golgi 3)
- HLTF (helicase like transcription factor)
- CD40 (CD40 molecule)
- ATP2B1 (ATPase plasma membrane Ca2+ transporting 1)
- CLN3 (CLN3 lysosomal/endosomal transmembrane protein, battenin)
- GOLGA2 (golgin A2)
- NR3C1 (nuclear receptor subfamily 3 group C member 1)
- BHLHE40 (basic helix-loop-helix family member e40)
- HLF (HLF transcription factor, PAR bZIP family member)
- SMC1A (structural maintenance of chromosomes 1A)
- ASRGL1 (asparaginase and isoaspartyl peptidase 1)
- FAM149B1 (family with sequence similarity 149 member B1)
- ALDH3A1 (aldehyde dehydrogenase 3 family member A1)
- BIRC3 (baculoviral IAP repeat containing 3)
- COL4A3 (collagen type IV alpha 3 chain)
- F13B (coagulation factor XIII B chain)
- CCKAR (cholecystokinin A receptor)
- CTSZ (cathepsin Z)
- DDX31 (DEAD-box helicase 31)
- CMAS (cytidine monophosphate N-acetylneuraminic acid synthetase)
- SH3BP5 (SH3 domain binding protein 5)
- OPRD1 (opioid receptor delta 1)
- C11ORF48
- MISP (mitotic spindle positioning)
- ELAVL1 (ELAV like RNA binding protein 1)
- GALR2 (galanin receptor 2)
- CT62 (cancer/testis associated 62)
- AMZ2 (archaelysin family metallopeptidase 2)
- INAVA (innate immunity activator)
- DR1 (down-regulator of transcription 1)
- ARF6 (ARF GTPase 6)
- C19orf53 (chromosome 19 open reading frame 53)
- MYCBP (MYC binding protein)
- NOSIP (nitric oxide synthase interacting protein)
- BRCC3 (BRCA1/BRCA2-containing complex subunit 3)
- IL16 (interleukin 16)
- BCR (BCR activator of RhoGEF and GTPase)
- ALOX5AP (arachidonate 5-lipoxygenase activating protein)
- ADAM23 (ADAM metallopeptidase domain 23)
- PKP3 (plakophilin 3)
- LMO4 (LIM domain only 4)
- ASB4 (ankyrin repeat and SOCS box containing 4)
- MELK (maternal embryonic leucine zipper kinase)
- ALDOB (aldolase, fructose-bisphosphate B)
- EP300 (EP300 lysine acetyltransferase)
- CYP2W1 (cytochrome P450 family 2 subfamily W member 1)
- BTN3A3 (butyrophilin subfamily 3 member A3)
- PTK2B (protein tyrosine kinase 2 beta)
- CEP43 (centrosomal protein 43)
- CD81 (CD81 molecule)
- ABCA1 (ATP binding cassette subfamily A member 1)
- GRN (granulin precursor)
- APEH (acylaminoacyl-peptide hydrolase)
- AHR (aryl hydrocarbon receptor)
- CRAT (carnitine O-acetyltransferase)
- GYS1 (glycogen synthase 1)

Down-regulated or lower (84):
AASDHPPT ACTB ADGRB1 ALDH9A1 ALDOA ANAPC5 ANKRD36BP2 ARHGAP35 ARL6IP4 ARRB2 ASCC3 ASMT ATP2A3 ATP6V0E1 ATP6V1D ATP9A BAHD1 BCL6 C14orf93 CAMSAP1 CAPN3 CAPN9 CAPNS1 CASP10 CCDC144A
CCDC93 CCL18 CCNC CD6 CDC14A CES3 CHD3 CLDN11 CLINT1 CNOT4 COPZ2 CRYBB1 DNAH3 DNAJA2 DUSP3 DUSP7 DYNLL1 EFCAB11 EIF4EBP1 ELAVL4 FBLN2 FBRS FLT1 FOLH1 GABBR2
GABRG2 GAR1 GNA14 GNAS GPR161 HAUS7 IGFALS IPO13 KIFBP KIR2DS5 LBR LRRC15 MAPK9 MEF2C MIF MIR9-1HG MNAT1 MSH6 NPY NRIP3 PLS1 POP4 PRDM2 PSMB10 PTPRF
RETREG2 STAT5B SYP TRAPPC13 TRAPPC6A WIPF2 ZNF10 ZNF862 ZNF91

Set: CPC007 MCF7 24H-k784-3187-10.0
